CPC020 VCAP 24H-BRD-K78373679-10.0
Homo sapiens, Enrichr library LINCS L1000 Chem Pert

Set type: genes differentially expressed after treatment with a drug or compound
Resource: https://clue.io/

Up-regulated or higher (70):
USP6NL, CXCL1, COIL, JMJD7, ZNF862, MLN, PSME2, TEAD3, NPEPL1, CACYBP, CYP2D6, ARIH1, BFSP2, DPM3, DUSP3, IQCH, DHRS12, HMOX1, CYP51A1, NPAS2, PPID, CUL4A, ERG, STUM, KBTBD11,
PTPN13, REEP4, ARPP19, PKP3, QKI, B4GALT3, GAP43, MFSD1, GPLD1, RPA1, BABAM2, FAM131B, TCP11L1, CEND1, DCAF11, HUS1, MYDGF, AASS, HPCAL4, LSR, ATP5MJ, GP9, DAXX, EPS8L1, NQO2,
PRG4, ITIH3, PTPN21, ERC2-IT1, PPIB, APOBEC3G, KRT84, COPZ2, C1QA, PPP1R14B, GPATCH3, H2AC8, GNPDA1, CDKN2D, IQGAP1, SULT1E1, HTR5A, APOE, KCND3, RREB1

Down-regulated or lower (84):
- ABCA5 (ATP binding cassette subfamily A member 5)
- ABHD2 (abhydrolase domain containing 2, acylglycerol lipase)
- ABHD6 (abhydrolase domain containing 6, acylglycerol lipase)
- ABL1 (ABL proto-oncogene 1, non-receptor tyrosine kinase)
- AGTR2 (angiotensin II receptor type 2)
- AKR1C1 (aldo-keto reductase family 1 member C1)
- AMZ2 (archaelysin family metallopeptidase 2)
- ANKRA2 (ankyrin repeat family A member 2)
- APEH (acylaminoacyl-peptide hydrolase)
- APOE (apolipoprotein E)
- ARF1 (ARF GTPase 1)
- ARHGAP15 (Rho GTPase activating protein 15)
- ARHGEF7 (Rho guanine nucleotide exchange factor 7)
- ATG12 (autophagy related 12)
- ATP4A (ATPase H+/K+ transporting subunit alpha)
- AURKA (aurora kinase A)
- BBS4 (Bardet-Biedl syndrome 4)
- BLCAP (BLCAP apoptosis inducing factor)
- BMP2K (BMP2 inducible kinase)
- CABIN1 (calcineurin binding protein 1)
- CALML5 (calmodulin like 5)
- CAPN2 (calpain 2)
- CBFA2T2 (CBFA2/RUNX1 partner transcriptional co-repressor 2)
- CCDC33 (coiled-coil domain containing 33)
- CCDC40 (coiled-coil domain 40 molecular ruler complex subunit)
- CCL18 (C-C motif chemokine ligand 18)
- CCL5 (C-C motif chemokine ligand 5)
- CDC40 (cell division cycle 40)
- CDC42 (cell division cycle 42)
- CDV3 (CDV3 homolog)
- COBLL1 (cordon-bleu WH2 repeat protein like 1)
- COL13A1 (collagen type XIII alpha 1 chain)
- CTAGE1 (cutaneous T cell lymphoma-associated antigen 1)
- CTNND1 (catenin delta 1)
- CTTN (cortactin)
- DDX19A (DEAD-box helicase 19A)
- DPP6 (dipeptidyl peptidase like 6)
- DSG2 (desmoglein 2)
- DTNA (dystrobrevin alpha)
- EFCAB14 (EF-hand calcium binding domain 14)
- EHMT1 (euchromatic histone lysine methyltransferase 1)
- EXTL1 (exostosin like glycosyltransferase 1)
- FBN1 (fibrillin 1)
- FBXO38 (F-box protein 38)
- FKBP4 (FKBP prolyl isomerase 4)
- FUBP1 (far upstream element binding protein 1)
- GCAT (glycine C-acetyltransferase)
- GINS3 (GINS complex subunit 3)
- GNA11 (G protein subunit alpha 11)
- GPRC5B (G protein-coupled receptor class C group 5 member B)
- GPX1 (glutathione peroxidase 1)
- GRN (granulin precursor)
- GUK1 (guanylate kinase 1)
- HGF (hepatocyte growth factor)
- HLA-DRA (major histocompatibility complex, class II, DR alpha)
- HMBS (hydroxymethylbilane synthase)
- HSPA1A (heat shock protein family A (Hsp70) member 1A)
- ICA1 (islet cell autoantigen 1)
- IL16 (interleukin 16)
- ITIH4 (inter-alpha-trypsin inhibitor heavy chain 4)
- MBNL2 (muscleblind like splicing regulator 2)
- ME2 (malic enzyme 2)
- MICALL1 (MICAL like 1)
- MOG (myelin oligodendrocyte glycoprotein)
- MSH6 (mutS homolog 6)
- NAXD (NAD(P)HX dehydratase)
- NUP210 (nucleoporin 210)
- P2RY13 (purinergic receptor P2Y13)
- PAFAH1B1 (platelet activating factor acetylhydrolase 1b regulatory subunit 1)
- PGRMC1 (progesterone receptor membrane component 1)
- PPP2R5D (protein phosphatase 2 regulatory subunit B'delta)
- PRKACA (protein kinase cAMP-activated catalytic subunit alpha)
- PVR (PVR cell adhesion molecule)
- RAB11B (RAB11B, member RAS oncogene family)
- RPS6KA1 (ribosomal protein S6 kinase A1)
- SEC61A2 (SEC61 translocon subunit alpha 2)
- SINHCAF (SIN3-HDAC complex associated factor)
- SKP1 (S-phase kinase associated protein 1)
- SNTB2 (syntrophin beta 2)
- TENT4A (terminal nucleotidyltransferase 4A)
- TNIP1 (TNFAIP3 interacting protein 1)
- UBE3C (ubiquitin protein ligase E3C)
- VPS72 (vacuolar protein sorting 72 homolog)
- ZXDB (zinc finger X-linked duplicated B)
